K562 DECITABINE 10UM 24H
Homo sapiens, Enrichr library Sciplex Drug Perturbation Signatures 2025

Set type: genes differentially expressed after treatment with a drug or compound
Resource: https://jaspar.elixir.no/

Up-regulated or higher (500):
PLOD1, LAMP2, CEP20, HSPA4L, CORO2A, L2HGDH, ARB2A, SNX8, SPTLC1, TTC28, SAP130, RBL1, DHCR7, CUL4A, PLCB4, SRSF4, SPIRE1, AKR7A2, DEPDC5, SAMHD1, GALK2, CYTH1, SH3BGRL3, TOP2A, MAP3K5,
ADGRL1, URGCP, PLAGL1, ATAD2, B9D1, TRPS1, GDI2, ENOSF1, PLEKHA5, XRRA1, OGA, RPLP1, USO1, ARL15, SEC24D, HNRNPC, RHD, NAF1, ASF1B, SOS2, RGS20, DGLUCY, USP3, TRIP12, HEPH,
CCNF, PAIP2, SNX13, ZFC3H1, EXOC1, TOM1L2, FLOT1, HIVEP3, NIPA1, SGMS1, TTC27, DGCR2, LPCAT3, SNX29, WDR73, CASTOR2, PPARD, LNPK, STK17B, MAP3K20, WDR44, EXOC6, NQO2, MACF1, OSBPL3,
NDE1, SNAP29, USP49, SLC44A5, FLT1, NMU, PCM1, PRKACB, PAPOLA, SLC25A37, CDC25C, CPQ, GLYR1, VPS13D, WSB1, HMBS, OCIAD1, EXO1, HYOU1, ETV4, HP1BP3, BIRC5, COG7, GHITM, CNOT4,
ZFPM2, MRE11, GFOD1, BABAM2, N4BP2, SORBS1, RHCE, SATB2, RAB8B, GAB2, AGO3, KAZN, FNDC3A, NALF1, RGS12, ODF2, PLD3, ARMC8, ZNF521, RELN, EPC1, MED13, MAP3K14, PISD, LOC112694756,
FBXO11, EPB41, ENOX2, ANAPC16, FAM20B, CDK5RAP1, EP300, TXK, ADD1, GPCPD1, SLC24A4, TGOLN2, SIN3A, PHF21A, USP6NL, KDM2A, MBOAT7, PRDX5, ETV6, TFDP2, METAP1, PRKN, DAG1, PRPF40A, ECE1,
MTR, PCSK9, NEBL, VWDE, MAP4K3, NARS2, ROBO2, ERC2, XKR3, GPC5, CYRIB, MARCHF1, RCOR3, RPL32, MYO9B, DDX6, SOCS4, RNASE3, CDK5RAP2, RHAG, ACSS2, CLIP2, BMP2K, SPTBN1, FHIT,
CTNNA1, TANK, SKA2, IL1R1, CNST, SSBP3, HMMR, CUL1, RNF149, JMJD1C, TMEM63B, PRKCE, KMT5B, TK1, APOLD1, KPNA6, SLC25A21, GABPB1, NSMCE2, DPP8, RMND5B, RPL13A, UBR4, FDPS, CIRSR,
USP20, NCAPG, CALR, EEA1, E2F3, COQ4, MAP7, AFDN, TAF12, TRIM33, MAPK14, LTBP1, SNX6, COL25A1, FNDC3B, PLCD1, OBSCN, RNF41, METAP2, TFR2, ATG10, PPP1CC, UBTF, TET3, SFMBT2,
LTBP4, ZCCHC7, GABPB2, FOXJ3, ZNHIT1, DIPK1A, SDCCAG8, MYO19, CDK19, HS2ST1, COPE, TANGO2, RBM33, PHIP, PREPL, EXOC2, TEAD1, MYLIP, RUNX1, MCM8, TMEM131L, TMCC1, PDE3B, TNFRSF1B, DNPEP,
ANO10, BLVRB, APPBP2, GMPS, MBNL1, SDHC, FBXW7, SLC29A1, ZMYM2, OXCT1, DCHS2, RHOBTB3, APLP2, ACD, GMPR, THRB, TUBD1, BSG, CD2AP, ERC1, WWP2, RIPOR3, PTPN12, POLK, PDE7A,
CPEB1, RBM6, MACO1, MICAL2, MMS19, ACVR1, SUCLG2, MICU1, PI4KA, SPPL3, IQGAP2, PARD3B, FAXDC2, PPM1E, PHACTR2, CR1L, ZER1, HM13, CNOT10, NIPBL, ABL2, SPG11, PCBD2, TRIM27, CRKL,
ACER3, OSBPL9, NEIL3, HBG1, SEPTIN9, PHLPP2, EPS15, CCAR1, DMD, AFF4, APLF, NBAS, ROCK2, EPHB6, ST8SIA6, PKIB, MYO1D, LRRC8B, CHST11, RAI14, MOB3A, PPP2R5E, AVL9, ALDH1A2, OSBP2,
SCAI, HIPK2, SGPP1, ARHGAP11B, MLXIP, TCF7L2, EP400, KLHDC10, EIF2AK1, BCR, PABPC1, CAPZB, RPL35A, GP6, UBR5, TNIK, ERBIN, CAPZA2, GRB2, MTMR3, DDX17, EMSY, DHTKD1, NCOA7, SLC25A1,
STRN, TSPAN5, PRKRA, BLMH, TEC, SH3GL3, RAD51B, CENPK, MOB1B, LAPTM4B, ANKS1A, ARHGAP6, BAZ1B, UHRF1, STARD4, ZNF367, MCF2L2, ATXN2, PRMT3, ACSM3, IFT140, RORA, ACTR3, SOAT1, G3BP2,
RPL37A, HSPG2, AHCYL2, NVL, CASS4, WNK1, NFIA, PPP2R2A, DNAJC6, MCM9, ITPR1, ADGRB3, XRCC6, DDB1, BCL2L1, F2R, PPIL2, FRYL, RERG, MORC2, MCM6, CHD9, GABRE, SLC25A2, DOCK2,
RPL23A, LARP1B, RFWD3, AFF1, HMGCS1, NUB1, GPBP1, ATF5, CNOT6, DTL, TRA2A, CAB39, ST3GAL3, ZYX, MYO3B, SLC35G2, FAM184A, ACAP2, SMG7, HMBOX1, RTN3, SCART1, PPP4R3B, TOMM20, SEPTIN6,
TTL, LIMS1, RNF111, GNPAT, CMIP, BICD1, BCAS3, NUP214, STIL, PIAS1, UBE2H, NAP1L1, UGP2, SLC17A5, TRMT61B, RNF138, KATNBL1, RSRP1, KIF13A, PTPRA, SMAD6, FAM178B, FBXL20, ZNF587, GPBP1L1,
ARG2, PDCD6IP, CPPED1, CHEK1, KEL, SNX9, KDM5B, NOSTRIN, MAN2A1, ARHGAP12, LARS1, FANCL, UEVLD, RNASET2, GALNT6, KLHL8, ZFAND6, RNF215, RPS21, HDLBP, ZNF800, GORASP2, ARHGEF12, UBE2B, ACBD3,
CNKSR3, BRCA1, FOXO3, KDM4B, ARHGAP18, KAT2B, BRAF, IMMP2L, TESC, LGALS8, TIMP1, HSP90B1, HERC2, ARID3B, LPIN2, BTNL9, QTMAN, MED15, CFAP161, ADNP, EIF3K, ATP1B3, SENP1, ITSN2, ESCO1

Down-regulated or lower (498):
ABO, ACACA, ACTN4, AFG2A, AFTPH, AGAP1, AGPAT5, AIG1, AK1, AK8, AKAP9, AKIRIN1, ALG8, ALKBH5, AMOTL1, ANAPC5, ANKIB1, ANKRD11, ANKRD17, ANKRD27, ANTXR2, AP2B1, ARHGAP24, ARID1B, ARID3A,
ARL5A, ASPH, ASXL1, ASXL2, ATAD2B, ATP13A3, ATP2A2, ATP5MC2, ATXN3, B4GALT5, BCAT1, BCOR, BFAR, BLTP2, BRAT1, BUB1, BZW2, C2CD3, CALN1, CALU, CANX, CASP8AP2, CBFA2T2, CBFA2T3, CCDC91,
CCNI, CCNY, CD55, CDH12, CDK13, CDKAL1, CELF1, CENPF, CENPP, CEP192, CEP290, CEP350, CEP85L, CERS6, CFAP36, CHCHD3, CHD1, CHD4, CHID1, CHST12, CMBL, CMSS1, COASY, COG5, COMMD1,
COMMD10, CORO1C, CPED1, CSE1L, CSNK1G2, CSTF3, CSTPP1, CTBP2, CTSC, DDX10, DDX46, DDX56, DENND5A, DIAPH1, DIS3L2, DLGAP3, DMWD, DNAJC5, DNAJC7, DPP9, DROSHA, DYNC1H1, DYNC1LI1, ECHDC1, EEF2,
EFTUD2, EHBP1, EHBP1L1, EIF2B3, EIF3E, EIF4B, EIF4G1, EIF5B, ELOVL6, EMP3, ERCC8, ERI3, ERICH1, ETF1, ETFA, ETNK1, EVL, FAM13A, FAM193A, FANCA, FBL, FBXO28, FKBP14, FKBP5, FOSL1,
FOXK1, FSCN1, G3BP1, GAB3, GABRG3, GAK, GALNT15, GALNT5, GAPDH, GATAD1, GATAD2A, GATAD2B, GBE1, GCC2, GCN1, GFPT1, GGA2, GIPC1, GLG1, GMDS, GNAQ, GNGT1, GNPDA1, GRIN2D, GSE1,
GTF3C2, H2AZ2, H2BC8, H3-3B, H3C4, HADHA, HBG2, HDAC4, HDAC8, HDGF, HECTD1, HERC4, HLCS, HLTF, HMGA1, HOOK2, HOOK3, HSP90AA1, HSP90AB1, HSPA8, HYCC2, IBTK, IGF2BP1, IGF2BP2, IGF2BP3,
IGF2R, ILRUN, IMMT, INTS2, INTS4, IPO7, ITFG2, KDM3B, KDM6A, KIAA1328, KIDINS220, KMT2C, KPNB1, LARP4, LDLR, LETMD1, LIMA1, LIN28B, LMBR1, LMTK2, LONP1, LRBA, LRIF1, LRP6, LRPPRC,
LRRFIP1, LYN, LYRM4, MACROD1, MAP3K4, MAPK1, MAPKAP1, MARK2, MARK3, MBD4, MBD5, MBOAT2, MEIOB, MEIS2, METTL16, METTL8, MGA, MKI67, MLLT10, MMAB, MON2, MRPS25, MSN, MTHFD1L, MTRFR,
MUSK, MYH10, N4BP2L2, NACC1, NCAM2, NCAPD3, NCKAP1, NDUFAF6, NEDD4, NF1, NFAT5, NFE2, NFE2L2, NFX1, NIPSNAP2, NLN, NME7, NMT1, NOC2L, NOL4L, NR3C1, NR6A1, NRAS, NSD1, NSD2,
NSMAF, NT5DC3, NUCKS1, NUFIP2, NUP153, NUP155, NUP160, NUP210, NUP98, OGT, OLA1, OPA3, ORC5, P4HA1, PAFAH1B1, PAIP1, PAN3, PCDH9, PCSK6, PCSK7, PDE4A, PDE8A, PDIA6, PELI1, PFKFB4,
PHF14, PIBF1, PICALM, PIEZO1, PIGL, PIK3R4, PITRM1, PKN3, PNISR, PNN, POLH, POLR1A, POLR2B, POLR3A, POU6F2, PPP1R12A, PPP1R9B, PPP2R5C, PPP3CA, PPRC1, PRAME, PRKAR2B, PRKCA, PROC, PRPF3,
PRRC2C, PSMA1, PSMA3, PSME4, PTBP1, PTK2, PTP4A2, PTPN11, PTPN7, PUM3, QRICH1, R3HDM1, RAB10, RAB11FIP1, RAB3GAP1, RABGAP1L, RACK1, RAD21, RAD23A, RASSF3, RBM10, RBM15, RBMX, RCC1, RCL1,
RERE, REV3L, RFX3, RHOT1, RNASE12, RNF115, RNF213, RNF24, RNGTT, RPL15, RPL22, RPL23, RPL27A, RPL35, RPRD2, RPS14, RPS16, RPS19, RPS29, RPS6, RPS8, RRAS2, RRBP1, RRM1, RSL1D1,
RSRC1, S100PBP, SACK1A, SAE1, SAMD8, SBF2, SBNO2, SCFD1, SCFD2, SEC11A, SEC61A1, SEC63, SEM1, SEMA4B, SERGEF, SESN2, SET, SF3A3, SFT2D2, SIPA1L1, SLA2, SLC12A2, SLC16A1, SLC1A5, SLC20A2,
SLC25A16, SLC25A42, SLC27A5, SLC2A3, SLC35F2, SLC35F5, SLC38A1, SLC38A10, SLC38A5, SLC39A11, SLC3A2, SLC6A4, SLC6A6, SMAD2, SMARCA4, SMIM44, SMYD3, SND1, SNW1, SORCS1, SPG7, SPIDR, SQSTM1, SRP72, SRRM1,
SRRM2, SSBP2, SSR2, SSRP1, SSU72, STAT5A, STIM1, STIP1, STON2, STX3, STX8, SUGP2, SUPT3H, SYCP2L, TAF1, TAF15, TAF4B, TAOK1, TASP1, TBCD, TBL1XR1, TCF25, TCF3, TENT2, TET1,
TFDP1, TFPI, TFRC, TGFB1, THOC2, TIAM2, TIMM23, TMBIM6, TMEM135, TMEM168, TMEM181, TNFRSF10A, TNKS, TNPO1, TOP6BL, TRNAU1AP, TRPC1, TRPC4AP, TRRAP, TSC22D2, TTC17, TUBB, TXNRD1, UBA6, UBAP2,
UBAP2L, UBB, UBE2K, UBE2N, UBE3C, UBE3D, UBP1, UBQLN1, UGGT2, UQCRH, USP15, USP25, USP48, USP7, UTP18, UTP20, UVRAG, VCL, VKORC1L1, VPS72, VTI1A, WAPL, WDR36, WWC2, WWOX,
XIAP, XPO5, XYLB, YEATS2, YES1, YIPF4, YIPF6, YWHAG, ZC3H7B, ZCCHC8, ZDHHC14, ZFP36L2, ZFR, ZFYVE28, ZKSCAN1, ZMYND8, ZNF124, ZNF518A, ZNF611, ZNF644, ZNF83, ZNRF3, ZZZ3
